Organism: Homo sapiens
Source: Harmonizome dataset CMAP Signatures of Differentially Expressed Genes for Small Molecules
Set type: small molecule perturbation
Association: gene-small molecule associations by differential expression of gene following small molecule perturbation
Measurement: gene expression by microarray

Increased expression (99):
AMOTL2, ASNS, ATF3, BHLHE40, BIRC3, C1orf54, CCN2, CFLAR, CHAC1, CLCN6, CLDN1, CLGN, CLIC4, COL16A1, DDIT3, DDIT4, DLX2, DNAJB1, DNAJB4, DNAJB9, DUSP1, DUSP10, EXPH5, FGD6, GADD45A,
GEM, GRIK5, HBEGF, HERPUD1, HSPA6, HSPH1, ICAM1, ID1, ID3, ID4, IFIH1, IFIT1, IFNGR1, IL23A, INHBE, IRF1, ISG20, ITGAM, JUN, KCNS1, KDM6A, KHDRBS1, KLF6, KLF7, LTB,
MAFF, MAP1B, MAP2K5, MBNL2, MYC, N4BP2L2, NEDD9, NFAT5, NFIL3, NFKB2, NFKBIA, P4HA2, PER1, PER2, PIK3IP1, PLA2G4C, PMAIP1, PNRC1, PPM1E, PPP1R15A, PSPH, RASGRP1, RCAN1, RCHY1, RELB,
RFPL2, SAMD4A, SH3BGR, SH3BP2, SLC1A4, SLC7A11, SOCS2, SPOCK2, SPRY4, SRCAP, ST3GAL5, TES, TNF, TNFAIP3, TNFRSF10B, TRIB3, TRIM2, TUFT1, TXNIP, ULBP1, VEGFA, VLDLR, WDR33, ZNF329

Decreased expression (99):
ACKR3, ACYP1, ACYP2, AKR1C3, ALKBH4, AMD1, ANKRD36, ARHGDIG, ASAP1-IT1, ATP5MC1, B3GNT1, BRINP3, C1GALT1C1, CA2, CCNE1, CCNE2, CDC42EP2, CDKN2C, CGA, CHKB, CLDN7, COCH, CRYBG1, CXCL12, CYP26A1,
DCAF13, DDX54, DNMT3B, ECI2, EFNA4, EGLN3, EGR3, ELF3, ERN2, FABP5, FBXO31, FHOD1, GALNT11, GCHFR, GJA1, HOXC11, HSPA2, HTR1E, HYAL2, IFT140, IL17RA, IMP3, IRX5, LINC00115, LINC03124,
LRFN4, LRRC20, LZTS3, MANEA, MATK, MC1R, MCM3, MCM3AP-AS1, MOGS, MVD, NAT1, NOL12, NPY1R, NT5DC2, PCBP4, PCDHB3, PDP1, PEX11A, PIM2, PIMREG, PLEKHF1, PPIF, PPM1F, PRR15L, PRSS23,
PTBP2, RHPN1-AS1, RPL10L, RPS14P3, SETD6, SFT2D2, SGK1, SLC25A23, SLC27A6, SNAPC2, SNHG3, TMEM120B, TMSB15B, TPBG, TPST2, TRPV1, TUBB4B, UBL4A, UNG, URM1, WDR4, WWP1, ZNF552, ZNF574

Gene set: puromycin-3310
